Set: CPC014 A549 6H-hy-50878-10.0
Species: Homo sapiens
Database: Enrichr library LINCS L1000 Chem Pert
Set type: genes differentially expressed after treatment with a drug or compound
Resource: https://clue.io/

Up-regulated or higher (91):
- NR2F6 (nuclear receptor subfamily 2 group F member 6)
- ST3GAL6 (ST3 beta-galactoside alpha-2,3-sialyltransferase 6)
- CREB1 (cAMP responsive element binding protein 1)
- PMAIP1 (phorbol-12-myristate-13-acetate-induced protein 1)
- NOTCH1 (notch receptor 1)
- HDC (histidine decarboxylase)
- HDAC6 (histone deacetylase 6)
- ATP6V0E1 (ATPase H+ transporting V0 subunit e1)
- ABI3BP (ABI family member 3 binding protein)
- ALOX5AP (arachidonate 5-lipoxygenase activating protein)
- DENR (density regulated re-initiation and release factor)
- COL14A1 (collagen type XIV alpha 1 chain)
- ELK4 (ETS transcription factor ELK4)
- BNC2 (basonuclin zinc finger protein 2)
- L1CAM (L1 cell adhesion molecule)
- NAXD (NAD(P)HX dehydratase)
- COCH (cochlin)
- AKAP13 (A-kinase anchoring protein 13)
- EAF2 (ELL associated factor 2)
- ABCC6 (ATP binding cassette subfamily C member 6)
- AKR1C2 (aldo-keto reductase family 1 member C2)
- NPAS1 (neuronal PAS domain protein 1)
- BAIAP2L2 (BAR/IMD domain containing adaptor protein 2 like 2)
- SHB (SH2 domain containing adaptor protein B)
- GUCY1B2 (guanylate cyclase 1 soluble subunit beta 2 (pseudogene))
- ITGB3 (integrin subunit beta 3)
- NR0B1 (nuclear receptor subfamily 0 group B member 1)
- GNL3L (G protein nucleolar 3 like)
- ITGB5 (integrin subunit beta 5)
- PIK3R3 (phosphoinositide-3-kinase regulatory subunit 3)
- CNOT6 (CCR4-NOT transcription complex subunit 6)
- BBS4 (Bardet-Biedl syndrome 4)
- ADRA1A (adrenoceptor alpha 1A)
- SOX11 (SRY-box transcription factor 11)
- ABCA4 (ATP binding cassette subfamily A member 4)
- RARB (retinoic acid receptor beta)
- ADAP1 (ArfGAP with dual PH domains 1)
- ACTL7A (actin like 7A)
- PROS1 (protein S)
- ERG28 (ergosterol biosynthesis 28 homolog)
- PGM1 (phosphoglucomutase 1)
- POLD4 (DNA polymerase delta 4, accessory subunit)
- VAPB (VAMP associated protein B and C)
- PKP3 (plakophilin 3)
- BHLHE40 (basic helix-loop-helix family member e40)
- FFAR2 (free fatty acid receptor 2)
- FBXO24 (F-box protein 24)
- PKLR (pyruvate kinase L/R)
- ASPN (asporin)
- CRBN (cereblon)
- DUSP22 (dual specificity phosphatase 22)
- DSP (desmoplakin)
- MAPRE3 (microtubule associated protein RP/EB family member 3)
- GPC4 (glypican 4)
- FN1 (fibronectin 1)
- ITCH (itchy E3 ubiquitin protein ligase)
- DIAPH1 (diaphanous related formin 1)
- IL16 (interleukin 16)
- CIAPIN1 (cytokine induced apoptosis inhibitor 1)
- CA4 (carbonic anhydrase 4)
- NR0B2 (nuclear receptor subfamily 0 group B member 2)
- LONP2 (lon peptidase 2, peroxisomal)
- AMACR (alpha-methylacyl-CoA racemase)
- ATN1 (atrophin 1)
- XPNPEP2 (X-prolyl aminopeptidase 2)
- EDA (ectodysplasin A)
- ABI2 (abl interactor 2)
- PMPCA (peptidase, mitochondrial processing subunit alpha)
- CTTN (cortactin)
- CASKIN2 (CASK interacting protein 2)
- EPM2A (EPM2A glucan phosphatase, laforin)
- OGFOD1 (2-oxoglutarate and iron dependent oxygenase domain containing 1)
- COPS7A (COP9 signalosome subunit 7A)
- MRPL24 (mitochondrial ribosomal protein L24)
- ZNF768 (zinc finger protein 768)
- CAPN10 (calpain 10)
- PTK2B (protein tyrosine kinase 2 beta)
- EPB41L1 (erythrocyte membrane protein band 4.1 like 1)
- ADGRE5 (adhesion G protein-coupled receptor E5)
- C1orf35 (chromosome 1 open reading frame 35)
- CRIPT (CXXC repeat containing interactor of PDZ3 domain)
- PSME2 (proteasome activator subunit 2)
- CLEC4A (C-type lectin domain family 4 member A)
- RAC2 (Rac family small GTPase 2)
- CLCA1 (chloride channel accessory 1)
- FAM184A (family with sequence similarity 184 member A)
- ADSL (adenylosuccinate lyase)
- GUCY1B1 (guanylate cyclase 1 soluble subunit beta 1)
- NR3C1 (nuclear receptor subfamily 3 group C member 1)
- AOX1 (aldehyde oxidase 1)
- CHRDL1 (chordin like 1)

Down-regulated or lower (44):
TRIB1 GJB3 AVEN EED ZNF862 GYPA C11orf71 AIRIM OLFML2B FPGS CAPN10 ADAM10 ATXN2L SLC5A6 ADCY2 ATP6V1D ABCC8 XBP1 NQO2 CORIN CRTAP CD40 ANKRA2 KRT13 NUP188
PDE4A AXIN1 COL19A1 AURKA IER3IP1 NRAS CIB2 AJAP1 CACNG5 OGFRL1 KRT12 H3C11 CHD8 ADCK2 APOE SH3BP5 ASS1 NRG1 PPP2R2D
